Organism: Mus musculus
Source: Enrichr library RNAseq Automatic GEO Signatures Mouse
Set type: genes differentially expressed between conditions of a GEO RNA-seq study

Up-regulated or higher (250):
Stk31, Sacs, Kif11, Rad51ap2, Kifc5b, Nxf2, Ska3, Gpat2, Mov10l1, Piwil1, Tktl1, Fsd1l, Bub1b, Ccne2, Pramel1, Stmn1, Nlrp4c, Prss50, Kctd7, Uhrf1, Chfr, Herc1, Adad2, Atr, Lin28a,
Pld6, D030056L22Rik, Msh6, Coprs, Plk5, Sack1d, Diablo, Dmc1, 8030474K03Rik, Myh10, Cntrl, Pkd2l1, Eme1, Rab11fip4, Cdca8, Sox3, Crabp1, Rad54b, Rpa2, Lin28b, Polq, Mageb11, Ccnb3, Taf1b, Fthl17b,
Rhox2d, Nemp1, AI481877, Senp2, Plekhg4, Gm6228, Usp26, Knl1, Tex13b, Top6bl, Ugt8a, Fignl1, Mlc1, Ccnb1ip1, Rims1, Sohlh1, BC055324, Ccdc117, Zfp42, Gm7972, Zfp382, Tex30, Hmgb2, RP23-35L23.3, Top3a,
Pnma5, Gm6215, Dmrt1, Stil, Ncapg, Mageb4, Rbl1, Wasf3, Exo1, Hormad1, Urb1, Majin, Zcwpw1, Ticrr, Kif20b, Mcmdc2, Ift80, Barx1, Xlr4c, Sohlh2, Fthl17d, Mtfr2, Mdn1, Dna2, Wdhd1,
Lhx8, Ilf3, Magea5, Dab1, Gm16270, Xlr4b, Elavl2, Tcl1, Fsd1, Taf4b, Bend2, Brca2, Rad21l, Cep55, Tex12, Rad54l, Msh5, Iqcb1, Tex16, Cenpf, Kif14, Mdc1, Gm14514, Bard1, Id4,
Magea3, Aspm, Cit, Uba1y, Sae1, L3mbtl2, Mageb10-ps, Scml2, Crybg3, Magea6, Rspo2, Tdrd5, Tex11, Taf7l, Bbs1, 4930447C04Rik, Ncapd3, Stra8, 4933406P04Rik, Exd2, Sall4, Magea4, Meioc, Hfm1, Meiob,
Arl14epl, Anln, Gtse1, Tex101, Nusap1, Ccp110, Pspc1, GM14790, Asf1b, Mphosph8, Dmrtc1c2, Dock3, Topaz1, Gm15128, Sycp2, Radil, Top2a, Dtl, Xlr3c, Kif24, AU022751, Trim71, Sgo2a, Gm41, Hormad2,
Pik3r3, Gm371, Epha8, Ndc80, Sbno1, Terb2, Ccdc14, Tex14, Myo9a, Pbk, Tdrd1, Magea8, Esco2, Tex19.1, Spata22, Mki67, Lig1, Ythdc2, Luzp4, Upf1, Fam161b, Slc25a31, Ube2t, Meiosin, Dcaf8l,
Cdca7, Cep70, Prc1, Gm10439, Lbr, Sirt1, Topbp1, Lin9, Kbtbd8, Brd8dc, Urb2, Crip3, Setx, Hoxb13, Gpsm2, B020017C02Rik, Hells, Smc4, Eif5a2, CN725425, Gmnn, Rbm46, Kat7, Gm18609, Efcab7,
Rad51, Afg2a, Zwilch, Cep85, Ect2, Caprin2, Fkbp6, Trap1a, Dazl, Sycp3, C2cd5, Rad9b, Xlr4a, Cdc7, Rhox13, Piwil2, Fthl17c, Fbn2, Pnma6e, Gm6207, Tpx2, Tm9sf5, Usp9y, Ncaph, Dsn1

Down-regulated or lower (250):
Abcc1 Abcc4 Abhd2 Acot9 Actn4 Adamts7 Adipor1 Agpat2 Ak1 Akr1a1 Akr1b8 Akr1c18 Ano3 Anxa5 Aox1 Apbb2 Arhgap27 Arl6ip5 Atosb Atp6v0e B4galt1 B4galt5 Bcr Bin1 Blvrb
Bmp6 Ca13 Carhsp1 Cbr3 Ccl2 Ccng1 Cd80 Cd81 Cdipt Cdkn1a Cebpa Cebpb Cers2 Chp1 Chpf2 Chrm3 Cited2 Clcf1 Cldnd1 Cobll1 Commd6 Cox7b Cox8a Creg1 Crip2
Cstb Cth Ctsd Cxadr Cyb5a Ddit4l Derl1 Dglucy Dnajb12 Dnmt3l Dsc2 Eda2r Efnb2 Eml2 Ereg Esd Ext1 Fam168a Fetub Fn1 Fth1 Ftl1 Fzd7 G6pdx Gabarapl1
Gadd45a Gch1 Gdnf Gdpd2 Gnas Golim4 Gpc1 Grcc10 Gsto1 Gstp1 H2aj Hephl1 Hif1a Hipk1 Ilrun Inka2 Iqgap1 Irak2 Irf2 Itm2a Jund Kank2 Kitl Klf2 Klf9
Klhl2 Klhl26 Lgals3 Lmbrd1 Lmna Lpar1 Lpin3 Lpl Lpp Lrp5 Lrrc20 Lrrfip1 Ltbp3 Lypd6b Mafk Maoa Mapkapk2 Mast4 Mbnl2 Mef2d Hgf Mfge8 Mgmt Mlkl Mmd
Mocs1 Msi2 Psap Myl6 Naa12 Ncs1 Ndfip1 Nfil3 Ngf Npc1 Nptn Nqo1 Nt5c3b Olr1 Osbpl9 P2rx4 Pard3 Pdgfa Pdlim5 Pgd Pgpep1 Pgrmc1 Phlda3 Pik3r5 Pim1
Pin4 Pitpnm1 Pla2g4a Plekho2 Plin2 Prdx1 Prdx6 Prkaa2 Procr Prr13 Psmd10 Psrc1 Ptges Ptgs1 Ptk2b Ptprk Ptprn Tns1 Rab10 Rab33a Rab5if Rabgef1 Rai2 Rassf8 Rbms1
Rfk Rgcc Rgs17 Rhob Rhod Rin1 Ripk2 Rmdn2 Rnf11 Rnf181 Rprm Rras2 Rtf2 Rtn4 Serp1 Sgk1 Spp1 Sh3bp2 Sh3kbp1 Slc11a2 Slc20a2 Slc22a23 Gda Slc30a6 Slc66a2
Slc6a6 Slc7a11 Slco2a1 Slco4a1 Sntb1 Snx7 Sowahc Spaca6 Spred3 Srxn1 Star Taldo1 Tbc1d9 Tcirg1 Tcn2 Ticam1 Tkt Tlcd2 Tmbim6 Tmem205 Tmem37 Tmem63b Tnfrsf12a Tnfrsf1b Tom1l1
Tpm4 Tpst2 Trim8 Trip6 Trpv2 Tsku Txnrd1 Vamp8 Vasn Vasp Vim Vps26c Vps37b Vstm2a Wdr1 Wdr45 Wnt10a Yipf3 Ypel3 Ywhag Zbtb7b Zfand2a Zmiz1 Znrf1 Zwint

Gene set: Sample Icr Busulfan Alginate GSE131773 1
Study: GSE131773
